Organism: Homo sapiens
Source: CM4AI KOLF21J CRISPRi Gene Perturbation Atlas, Harmonizome

Up-regulated genes (361):
BAHD1, STEAP1B, IQCN, BRDT, S1PR5, TLR2, MAFB, AHRR, CALY, MUC20, CFAP52, FABP7, NPSR1, PDE8A, RIPPLY2, LBP, HPGD, ROBO4, TRIM72, RPS20, CYRIB, IPCEF1, UNC5CL, CHRFAM7A, RRAGD,
TMEM229A, BANF1, INSM1, ANKRD63, TEX53, EFS, CYP2D6, DPY19L2, KDELR1, C19orf85, KLHL33, IL17C, PXDC1, GBP3, LGALS7B, TMEM163, BEST4, TEDC1, PCMTD2, CLEC11A, NUTM2F, RPLP1, PPP1R27, HPX, VEGFD,
TINCR, CCDC62, MPZL3, DNAJC22, SERF2, OVCH1, UBN2, KLK2, FILIP1L, TUFT1, CYP2E1, MAGIX, CFHR3, TMEM170B, SDR42E2, TP53BP1, ULBP3, PAX2, TTLL8, DNASE1L2, ILDR2, HHIPL2, GALR3, PM20D1, MAPKAPK3,
FTL, TRPV3, SLC9A7, PRR29, MGARP, GRAMD4, CTXND1, LRP3, ANGPTL7, NEU4, CARMIL3, STBD1, CYSRT1, CFAP68, SLC38A8, MAGED4B, ELOVL5, ENKUR, SLITRK1, DMTN, SUN3, EIF4E1B, CKAP2L, VMO1, RPL14,
NCKAP1L, CATSPERQ, IL6ST, MT1X, LIG3, IFRD1, CATSPERT, RHCG, NXPH3, SYN3, FMR1NB, YTHDC1, GAL3ST4, PURG, CTRL, GOLGA8Q, MYO7B, SLC1A4, GSTA1, CCDC152, PSORS1C1, ZBTB7C, BRD7, DEFB107B, SPEF1,
SYAP1, CYBA, MOCS1, TDRD9, SPNS2, RAPGEF4, FPR3, COXFA4L2, COL6A6, RPL13A, ZNF274, MAP6, DIPK1B, CPSF4L, MYL3, TM6SF1, IL2RB, CD177, LRRC71, SH3TC2, ERVV-2, TKT, ZNF385A, ZNF799, GLB1L,
ZC3H12D, NGFR, CORIN, PADI4, CFAP73, SLC35D2, UNC93A, GDNF, KCNAB1, CRB1, SLC6A3, C7orf25, HDAC1, PPP4R4, NEUROG2, GNAL, CDH5, SCRG1, SLFN14, RPS23, ARPC1A, ZNF207, PSTPIP1, HPCA, ZAR1,
OLFM2, KCNE4, DCLK3, ARSA, NPNT, SLC2A14, NR5A1, S1PR1, TAFA2, BATF2, PSG9, ETV2, CDH3, NDUFA13, ZNF664-RFLNA, ZFP92, CILK1, WASHC2A, SAXO4, GOLPH3L, RAPGEF1, QSOX2, PSTPIP2, TMPRSS11D, ATP5MGL,
PRTN3, CBX7, BMP1, HIVEP2, SLC2A2, CA4, KANSL2, RNF17, ZNF622, KIF4B, ACTL8, GDPD5, ANKRD7, VWA5B1, PPTC7, CFAP44, ASGR2, DRP2, TSPOAP1, NDUFB2, LRRC63, FBLN7, COXFA4, OR6J1, MUC4,
KLK11, MEIG1, CD53, SDHA, VSTM1, PRDX1, CYP3A4, ZNF577, SNAP91, ELL3, PANO1, DENND1A, MST1R, H4C2, EEF1A1, GSTP1, APOE, KCNV1, ZNF407, GRAMD1A, KLHL41, LOC124904542, GOLGA6L7, SPMIP9, KEL,
ZCCHC18, PJA2, DDC, TPTE2, FPGT, ATG9B, RPS15A, TNFRSF11B, CFAP74, ZC2HC1A, RBM20, EYA2, RPL39L, CXCL1, ACP7, STK32C, DNAH1, SLC22A31, GARRE1, EML1, CCDC9B, ISLR, NME7, EHF, KLHL42,
AQP3, C2orf69, DPH1, TPT1, RPS5, SPATA2L, JUND, MTMR14, TSGA13, GHR, LOXL4, APOL6, CD34, SMIM17, LCN2, NEK7, NUP160, IFI6, BBS5, RPS15, TEKT5, CYP2J2, LDHAL6A, KMT2C, CRTAM,
ATP6V1F, RPL26, ZNF333, ANKRD29, PRSS51, FAM186A, FNDC5, HLA-DPA1, CNOT8, ANKRD33, RASA4B, RPS9, CA7, KREMEN2, PIH1D2, CASZ1, CCNG1, COL20A1, AXIN1, FAM76B, ZNF789, OTUD6A, GCNT3, LSS, RIOK3,
C20orf202, PRG2, DACH2, GPX2, RAB6A, ARHGDIB, PODN, TMEM184A, NOTCH1, WIPF2, PCDHGA11, BRD10, SGCG, ATP6V1C2, SLC35E3, GARIN1A, TBC1D3L, C19orf73, CNR2, RNASEL, RPS18, ZNF221, TRPM8, IL1R2, NECTIN3,
HAMP, NR2F6, RPL41, GLB1L2, ABHD1, SLC17A8, SMAD6, LAT, TFEB, CBX6, CDHR2

Silenced gene: MRPL19
